Gene list: Molecules Normalize Cysteine Cathepsin GSE143144 3
Species: Mus musculus
Database: Enrichr library RNAseq Automatic GEO Signatures Mouse
Study: GSE143144
Set type: genes differentially expressed between conditions of a GEO RNA-seq study

Up-regulated or higher (250):
Rab15, Cd4, Prps2, Alkbh5, Mff, Pld3, Adam8, Ctsl, Nbr1, Cd200r4, Cab39, Ms4a6b, Klf9, Pdia6, Hspa5, Stxbp5, Xdh, Ifrd1, Atp6v1a, Hyal1, Tsc22d3, Asb6, Pno1, Cblb, Gadd45a,
Rps13-ps1, P2rx7, Folr2, Cd28, Dock10, Galc, Frmd4b, Hmga2, Uhrf2, Srp9, Per1, Psap, Mcoln3, C1qa, Rpl10a-ps1, Tcirg1, Sdf2l1, Gm28438, Snx7, Mertk, Grap, Lasp1, Lox, Cers2, Azin1,
Kcna1, Fbxl4, Epas1, Nars1, Ahsa2, Max, Gch1, Fcna, Adamts1, Gde1, Tagap, Tlr4, Rfc5, Mtfr1, Ttc33, Coro1c, Tmem154, Rragd, Spp1, Slc23a2, Pf4, Paox, Pik3r5, Capzb, Hipk2,
Ctsd, Tnfrsf26, Sumf1, Tfec, Mcl1, Nhsl3, Klf6, Rab5if, Ttyh2, Ahnak2, Abracl, Adam9, Pdcl, Glul, Tmem14c, Ogfrl1, Ell, Rpn1, Rassf8, Slc31a1, Cipc, Atp6ap2, Gm14414, Ccdc117, Man2a1,
Tfrc, Stk17b, Gm43712, Atp1b3, Ptp4a1, Cd164, Pmp22, Peds1, Cd53, Tspan7, Niban2, Slc29a1, Lamp1, Uhmk1, Gpnmb, Slc38a12, Slc25a5, Ndfip2, Ccl9, Steap3, Scoc, Hsp90b1, Mthfs, Ahnak, BC031181,
Ifitm2, Tmed2, Plek, Gdf15, Unc13d, Atp6v0c, Atp8b4, Sh3kbp1, Lrp12, Hpse, Kbtbd2, Eif1a, Tspan14, Jdp2, Dnajc3, Napepld, Arhgap19, Serinc3, Memo1, Cebpb, Tns1, Pnpla2, Sh3bgrl2, Lgmn, Ahcy,
Atp6v1b2, Ccdc200, H2-D1, Htr1b, Eny2, Polr2k, Trp53inp2, Dennd4c, Cert1, Mrgpre, Nus1, Flrt2, Eif4ebp2, Cep85, P4hb, Gsr, Slc24a5, Mkrn1, Pgam1, Ms4a6c, Gm10269, Rnh1, Cd5l, Nampt, Xbp1,
Vapa, Ang, Mrc1, Idh1, Naa50, Bcl2a1b, Herpud1, Selenop, Tceal9, Agmo, Htr2b, Iqck, Selenos, Fcgr3, Hnrnpf, Cenpo, Fabp4, F13a1, Sik1, Kpna2, Gm4767, Tigd2, Hmga1, Tmem165, Cd36,
Aoah, Pla2g7, Gns, Rragc, Ttyh3, Acsl4, Gpx3, Rnf128, Pgap1, Aph1c, Ms4a4a, Hipk1, Clec4d, Pex13, Tmed7, Stard8, Gng2, Ufm1, Gm45140, Stab1, Slfn2, Igfbp5, Nherf1, Ppp1r2, NAT6,
Sun1, Cnrip1, Mmp8, Ptafr, Rnase4, Adra1a, Pdxk, Nabp2, Nanp, Akirin1, Fkbp5, Serp1, Postn, Arl11, Atp6v0d2, Ncapg2, Hilpda, Tmem65, Cdo1, Sh3bgrl3, B3galnt1, Ms4a6d, Lpxn, Fyco1, Rnf149

Down-regulated or lower (250):
2810459M11Rik, Abca1, Abcb4, Abi3, Abitram, Acad9, Actb, Afdn, Aif1, Akt3, Aldh2, Anapc2, Angptl4, Ank, Apbb2, Arhgap32, Arl4c, Asph, Asrgl1, Atp1a1, Atp1b1, Atp8a1, Atrip, Atxn1, Axl,
B4galt6, Bcl2, Blmh, Brinp1, Casp3, Ccdc137, Ccdc9, Cd180, Cdk5rap2, Cep112, Chid1, Chl1, Chst15, Clip2, Cnn3, Col11a1, Cpt1a, Csad, Csf1r, Csf2rb, Csnk1e, Cux2, Cx3cr1, Cxcl14, Cxcl16,
Cyth4, Dclk1, Ddah1, Ddx39b, Degs2, Dgkd, Dock8, Ehd4, Eif4a2, Elavl4, Enc1, Endod1, Epb41, Ets2, Etv1, Exoc3, Exoc7, Exosc4, Fam117b, Fat3, Fcgr1, Fcrl2, Fgd2, Fgf13, Flii,
Fmnl3, Fos, Fuca1, Gap43, Gatd1, Gm10778, Gm21092, Gm28439, Gm45038, Gm7334, Gm9843, Gmip, Gna13, Gpc1, Gpr183, Gpr34, Grn, Gsap, Gvin4, H1f3, H1f4, H2ac19, Hbegf, Hdac9, Hivep3,
Hmgn2, Hopx, Hpgd, Ier5l, Ifnar1, Il6st, Inpp4b, Iqce, Irf8, Irs2, Itga6, Itgav, Jam2, Jmjd1c, Kank2, Kcnn4, Kdm2b, Khdrbs1, Kif11, Kif21b, Ktn1, Limd2, Lix1, Lpin2, Lrp1,
Maco1, Magi3, Map3k5, Mef2c, Metrn, Mmd2, Mprip, Mthfsl, Myo1e, Myo6, Nanos1, Nap1l1, Ndn, Nedd4, Nkx6-2, Nme7, Noct, Npm3, Npnt, Nrep, Nsa2, Oas1a, Olfml3, Orai1, Osbpl3,
Paqr4, Pbxip1, Pfdn5, Phyhipl, Phykpl, Pik3ap1, Pak1, Pknox1, Plekhh2, Plod2, Plxdc2, Plxna4, Plxnc1, Pmepa1, Pou2f2, Ppfia4, Prdx6, Prr5l, Prrc2a, Prrx1, Ptn, Ptpn6, Pwwp2b, Rab6b, Rad9a,
Ramp1, Rbm22, Relb, Rgs2, Rimklb, Rassf4, Rpl31, Rpl36-ps12, Rplp0, Rps16, Rps20, Rps27, Rrn3, S100b, S1pr1, Sall3, Sbk1, Scg3, Sema4c, Sema6a, Sgip1, Sipa1l1, Ski, Skil, Slc15a3,
Slc16a1, Slc1a3, Slc37a2, Slc38a3, Slc9a8, Slco2b1, Slfn5, Smpd2, Sms-ps, Sod1, Sparc, Spats2l, Specc1, Stap1, Strbp, Syn3, Syt11, Me1, Tcp11l1, Tepsin, Tgfb1, Thada, Timm17b, Timp3, Tjp1,
Tln2, Tm7sf2, Tmed2b, Tmem176a, Tnip2, Trem2, Trim30d, Trp53, Trp53bp1, Tsr2, Ttyh1, Tubb2b, Vangl2, Vcan, Vps26b, Vps33a, Zcchc18, Zdhhc2, Zfp553, Zfp608, Zfp618, Zfyve9, Zmym4, Znhit1, Znhit6
